Organism: Homo sapiens
Source: Harmonizome dataset CM4AI KOLF21J CRISPRi Gene Perturbation Atlas
Set type: gene perturbation
Association: gene-gene perturbation associations by differential expression of gene A following perturbation of gene B
Measurement: gene expression by RNA-seq

Increased expression (316):
SLC36A2, PTH2R, CLDN1, GDPD3, RHOJ, SCN7A, IL2RA, ZNF492, ARSA, SKOR2, LCAT, MLIP, ELAVL3, TNS1-AS1, RNASE1, GPAT3, PCDHB11, OPRK1, MOV10L1, IZUMO1, C19orf38, ORM2, SCART1, AMDHD1, CD300LF,
OR52H1, MUC22, SPINT4, KLHDC1, S100A2, GH2, SLC4A9, ITGAD, FCGR2A, ABO, SPHK1, ITIH6, LCTL, MYL4, IL2RB, MC1R, NHLRC1, TBX5, ASGR2, LDHC, C1QL2, GPD1, LOXL4, SSTR1, GALNT5,
STARD6, TAS1R1, LRRC72, MMP12, IFITM10, MS4A12, BARX1, CAMK1G, IL18R1, C1QTNF1, SGCA, SEMA3G, AHNAK2, DHRS2, CTAG2, PRG2, LGSN, S1PR5, NKAPL, OSGIN1, MYBPC1, SLC25A45, CD6, UCP3, MUC5B,
SLC6A19, HRH1, PGBDF, INHBA, CD93, SLC6A4, SLC6A3, CHRND, MS4A4E, SCN2B, OR52A5, MYO7A, CSRP3, NOL4, SIGLEC1, XCL1, GMFG, WDR35, SPNS2, MEIKIN, COXFA4L3, LRRC66, SETSIP, GPR101, MGARP,
B3GALT2, GSG1, SCNN1G, GPR22, HABP2, SLC39A5, RFPL2, FAM221B, TRPV5, CA9, CRYGA, APOC2, FBXL22, NIBAN3, IGSF23, SMIM38, PTPN22, SLC17A8, COL9A2, CBLIF, GSTT4, TEX12, SFRP5, TLE7, EMP1,
CAGE1, ENTPD2, DRD5, APBB1IP, IL40, KISS1, H1-6, SMIM31, TMEM238L, ERVV-2, KCNA1, KCNA2, CASQ1, ETV3L, EXOC1L, SPMIP2, BHLHA15, GCNT7, ADAMTSL4-AS2, TYR, NTN5, C20orf204, SPAAR, CDH22, LOXHD1,
LOC124903233, LOC124904411, PRRT1B, NMBR, ITGA8, SAPCD1, HNF1B, ZNF471, PLA2G4D, FEZF2, APOH, VAX1, PCDHGB5, PIRT, NACA2, TSKS, TMEM132E, BATF2, FZD1, POU2F3, MLANA, AGBL4, SAR1B, PRDM7, CARNS1,
AMER2, PPP1R3C, GRAP, BDKRB2, SLA2, CRYBB2, MGAM, FBP1, ANKRD61, TRADD, CLRN1, NPFFR1, PKDREJ, SYNE3, HTRA4, OTC, LCT, RSPH4A, CTCFL, SPINK9, PNLIPRP3, OPTN, SPATA2L, GLIPR1, SPRING1,
WFDC3, KDSR, COL28A1, H2BC5, INO80, CCNG1, PUDP, VDAC3, B3GALT6, INSIG1, TAS2R20, POTEF, SLC12A2, TOM1L2, PEDS1, SFT2D3, WBP1L, ZNF124, GDA, ENPP4, SMG6, RUBCN, SCNN1A, HNRNPA0, CEP95,
COL4A1, H2AC6, ANG, H2BC21, SH3BP2, MTPN, PLCB1, RALGAPA1, LYRM4, DDX52, EPHX2, H4C8, BLTP3B, EMC1, SMOC2, ZC3H18, PCDH1, EPB41L5, GLRA3, ETHE1, SETD1A, ABCA7, SNX32, PPP6R2, RNF212,
DCBLD2, TMUB2, SYF2, ZNF528, RUNX1, MPP3, CHMP2B, FAM219A, BST2, LLPH, MCRS1, FSTL3, IRAK4, PIGT, KLHL13, NEFH, KIF17, ATP6V1H, ABCC9, SCUBE2, SLC4A3, C2orf78, NDNF, HYPK, LUZP1,
PTPRF, BIRC6, GLIS1, LRP3, COL2A1, MED4, PLPPR1, NUDT15, SMIM20, EXOSC1, FBXO28, CHODL, MB21D2, PLEKHB2, SZRD1, RBCK1, POU3F4, FOXO4, RAI14, SPSB2, HM13, ZNF696, NEXMIF, IRAK1BP1, RGS6,
PLCXD2, NSL1, CBR1, YWHAG, ANKRD39, GTF2IRD1, RYBP, EFCAB13, PEX6, MSRA, STRADA, CAMKMT, ERMARD, ZNF75A, WDR11, ATP6V0A2

Decreased expression (154):
SEMA4G, ZNF319, CLEC4A, OTX1, TRIM34, LINC02762, TNK1, FILIP1, COL16A1, GPR162, THEM6, AOC3, SYPL2, KCNG2, IRF4, LTBP2, NGFR, TFPI, OR2A5, GPR87, TECTA, NCMAP, SLC22A4, H2BC10, RAPSN,
ADAMTSL2, TSC22D4, PTGER4, RGPD1, PRSS35, RASSF10, TCP11, MDH1, ADAT3, NPIPA2, ABI3BP, CAPS, GABRA2, SLC14A2, SLC22A1, TRMO, GPC3, NOTCH4, GPX2, PROC, ANKRD53, ESPNL, KLK6, ART3, CCDC181,
ZC3HAV1L, MUCL3, HIVEP3, ZPBP, SCN4B, NPC2, C1QBP, CCDC73, GP6, NOP9, MAP4K3, ALKBH4, FZD6, UST, CHCHD2, STAT3, MED14, DDB2, RPL11, SNCA, STAMBPL1, RASSF5, KCNAB1, DSC3, PLK3,
SNRNP27, CRTAP, EBPL, CHAF1A, ZNF749, KBTBD4, TIMM8A, DOCK10, DHX30, PRDM5, RBMS1, C16orf46, CUL9, CDK15, TRAP1, TCTA, CLDN23, ARLN, ALG8, SPTBN2, ABHD3, USP35, MED24, NFIC, PIWIL4,
ZNG1C, UQCRFS1, GOSR2, RNF125, VEZF1, GTF2H2, SLC50A1, TEAD4, TRPC1, HNRNPC, EMP2, FGF2, DNAJC3, COPB1, TAF1D, ZFP91, SYT6, PCDHGB6, ITCH, ANK1, GRIA3, RBM47, NHS, CLP1, SKA2,
DOCK3, MTG1, MBNL1, EBAG9, FOXD3, OMG, RIPOR2, CRTC2, FAM228B, TTC6, VWDE, SRP9, GTPBP4, LIFR, LEPROTL1, CDH15, STRA6, CCDC141, MALT1, PHF6, CD276, FKBP9, TINAGL1, LRSAM1, MAP9,
ZBTB41, SLC2A12, CENPN, TUNAR

Gene list: SETDB1
SET domain, bifurcated 1. This gene encodes a histone methyltransferase which regulates histone methylation, gene silencing, and transcriptional repression. This gene has been identified as a target for treatment in Huntington Disease, given that gene silencing and transcription dysfunction likely play a role in the disease pathogenesis. Alternatively spliced transcript variants of this gene have been described.[provided by RefSeq, Jun 2011] (NCBI Entrez Gene Database, 9869)
